Organism: Rattus norvegicus
Source: Enrichr library TG GATES 2020
Set type: genes differentially expressed in rat or human cells and tissues after a compound
Resource: https://toxico.nibiohn.go.jp/english/

Genes (999):
Sema4g Chrnb4 Rps15 LOC102550246 Fam174c Ahsa1 Fdft1 Slc24a4 Cct6a Borcs8 Mindy2 Adamts7 Osbpl8 Cyp1a1 Ncoa5 Mup4l1 Usp46 Tial1 Msln LOC102555078 LOC100912140 C1galt1c1 Prps1 Pinx1 RGD1308143
Rxylt1 Adgre5 Atf1 Tgm2 Pcna Spryd7 Cystm1 Snx11 Trmt1 Wnk1 Zfp568 Magohb Rps6kb1 Deptor C5h1orf174 Nop16 Ndst1 Ly6al Hes1 Atoh8 Ccnyl1 Rpl14 Srsf9 Pcp4l1 Ak6
Slc25a17 Id4 Txnl4b Zfp385a Smim11 Eif1ax Pkn1 Smim26 Ube2b Camk2n1 Thg1l Dnajb4 Serf1 Pklr Fastkd5 Gnl2 Dnajc7 Pfdn4 Ddx49 Net1 Wdr43 Ccnc Snrpf Apex1 Stk17b
LOC100909782 Acly Unc5cl Ndufa7 Snapc3 Ipo4 Uba3 Adipor1 Mal2 Retreg3 Gart Aimp2 Slc13a4 Nip7 Tmem50b Hmgcs1 Prrt1 Srxn1 Rsf1 Plau Abcg5 Cyp17a1 Ctsz Pdcl3 Cct5
Fkbp11 Bdkrb2 Unc13c Naa40 Pls1 Ccdc86 Zfp703 Rad18 Dhrs3 Mrgprf Med10 Cc2d1b Ier3 Utp3 Tmem41b Mkks Slco2a1 Mcm7 Ankrd17 Bzw1 Slc44a4 Exoc5 Rgs17 Ube2q2 Riox2
Rpa2 Polr1b Srsf6 Ntmt1 Nucleolin Utp6 Tsc22d3 Ywhah Hnrnpdl Ifi30 Lrig3 Eef1akmt2 Paqr9 CGCT Lims2 Tmem11 Srebf2 LOC102549016 Sqle Fchsd2 Ptprn Pkp2 Psmg2 Asl Taf4b Fem1b
Wdr45b Amz2 Ssbp1 S1pr1 Rrs1 LOC100909675 Ddx39b Mtfr1 Sh3kbp1 Gtf2f1 Chtf8 Aimp1 Fkbp1a Pabpc4 Tomm20 Rnf185 Dcph1 Tom1l3 Cpsf6 Slc7a11 Actg1 Parp4 Emg1 Rhebl1 Mybbp1a
Polr3k Cdk9 Fxr1 COX20B Fen1 C1h19orf47 Prpf38a Zfp207 Rb1cc1 Ttc27 Perp Gtf2h1 Terf2 Utp15 Hspb1 C14h5orf52 Polr1e Mrps18b Thoc5 C10h5orf15 Txnrd1 Alg12 Dnaja4 Mfsd11 Palmd
Nudt4 Crygd Chchd7 Brix1 Bop1 Ddx50 Ldlr Pno1 Gbx2 Smn1 Fkbp8 Chrac1 Pabpn1 Crcp Homer3 Rbm15 Ddi2 Asap1 Jcad Eif1b Tmed4 Rpl18 Ca2 Srrm2 Pigy
Xk Baiap2l1 C11h21orf91 Lifr C5l1 Utp25 Ass1 Hars1 Rpl12 Hebp2 Dnajc12 Lyrm2 Slc13a5 Rin3 Rrp12 Nup155 Tmem47 Ptprk Timp3 Avpr1a Plekha3 Prpf4 Mak16 Gmps Mgam
Mmp24 Dph3 Bpnt1 Cdt1 Mrps2 Susd4 Chdh Oprm1 Inhba Uckl1 Ccm2 Ehhadh Prmt3 Serpina3n Ss18 Cyp3a9 Gtpbp4 Eif3m Naca Nasp Hsp90ab1 Sds Dlc1 Atp6ap1l Fgfr3
Mgme1 Lypd1 Ube2g2 Zfp622 Pak1ip1 Inhbc Pmvk Nol8 Aen Imp3 Ndc1 Mdm2 St6gal1 Ptprs Rpl18a Rpl34 Slc6a9 Gtf3c3 Tbc1d15 Ggt5 Pold2 Slc5a1 Eef1b2 Fam114a1 Pa2g4
Nol9 Fbxo8 Rragd Msmo1 C1qtnf4 Nap1l1 Rplp0 Cgn Mdfic LOC501038 Naa15 Prkag2 Gas5 Rbm8a Rpl4 Pnkd Pfkfb1 Syn1 Arap2 Fyttd1 Npas2 Nle1 Tp53bp2 Bmper Luc7l3
Mphosph8 Ptpn2 Fat1 Umps Hnrnph1 Jun Gorasp2 Noc2l Pcdhb21 Cep44 Amacr Rpl6 Shank2 Hivep1 Slc2a5 Scarb2 Rasgrf1 Cyp26b1 Ube2j2 Cdc34 Htra1 Sphkap Anp32b Nol11 Irak3
Smim12 Pnn Stip1 Rab20 Slc16a1 Pgpep1 Timm10 Afmid Rpf2 Irak1bp1 Inka2 RPL31-PS25 Zranb2 LOC102549203 Gpatch4 Kat14 Trpm8 Cct4 Psma6 Tpst1 Arsb Gar1 Reep6 Tsku Trappc13
Ddx21 Slc40a1 Nfix Ccr3 C1qa Rps8 Gpr176 Fasn Ppwd1 Dimt1 Mrpl52 Adcyap1 Ppm1l Rpp40 Ccdc71 Cyp8b1 Gstk1 Rybp LOC100912041 Sh3bgr Olfml1 Il9r Trpv5 Pgam5 Srsf1
Nsdhl Ccne2 Yipf3 Mospd3 Aldh2 Nolc1 Gas6 Cbln2 Rps5 Ybx3 Cdk7 Hnf4a Pabpc1l2a Tmx4 Zfp612 Tom1l1 Timm17a Itgav Cited2 Ankh Fubp1 Dnaja2 Utp14a Slc7a7 Ly6e
Dnph1 EIF3J1 Tcea3 Ddx31 Ssb Eif3g Cav2 Cd163 Polr2c Cnn3 Uba2 Eef1e1 Mthfr Rcc2 Camkmt Ncbp1 Slc7a1 Hdhd2 Plk2 Gnai3 LOC102551634 Dpy19l3 Tm9sf4 C1qc Utp4
Atp1b2 Abhd11 Esf1 LOC102554996 Klhdc2 Sfxn5 Bhlhe41 Coq10b Adrb3 Cebpz Slc3a2 Ndufaf4 Tmem107 Dhx30 Taf3 Ubqln1 Laptm5 Tubg1 Prl2a1 Ube2k Nus1 Ostm1 Tbc1d31 Adpgk Timm8a1
Aplnr Farsa Fbxl5 Pex11a C8h15orf61 Id2 Nfia RYK-PS1 Ddx3x H2ax Extl1 Acox2 Chchd4l1 LOC102546992 Tpd52 LOC100912002 Ccdc69 Yrdc Stk36 Cnot4 Tmem41a Rps3 Tm2d1 Acsl1 Pabpc1
Bcap29 Cst8 Rars1 Fermt3 Slc41a2 Baz1a Socs2 Polr3g Ttc36 Tnfrsf12a Cct3 Tbpl1 Myo18a Khdc4 Wasl Eif2b1 Andpro Rgs3 Hes6 Smap1 Tlnrd1 Kxd1 Cyp2u1 Tnfrsf9 Eif2s2
P4ha2 Epha2 Hsph1 CBM2 E2f5 Casp3 Bfar Zfp878 Nfkbia 1700020N01Rikl Etnk1 Arl14ep Atad3a Pnpla3 Uspl1 Ptbp1 Eif4g2 Nop58 Tsr1 Arsa Bean1 Tcerg1 Nop2 Ccnd1 Pprc1
Lurap1l LOC102548472 Ciroz Nr0b2 Phldb2 Armc10 Itga6 Slc25a38 Scn1b Vcf2 Slc38a6 Otud6b Cldn18 Cdc23 Exosc7 Impdh2 Mogs Cntn3 Acat2 Cyp51 Thoc1 Insig1 Hnrnpa1 Eif1-ps3 G3bp1
Slc14a2 Gmfb Il1rn Cxcl1 Gnl3 Btbd2 Pex7 Akirin1 Eif2b3 Pomgnt1 Arrb2 Mrpl47 Ube2s Med7 Tfrc Polr1f Wdr12 Rab3ip Rbp7 Ncdn Senp2 Rimklb Pdhx Zfp639 Ccdc117
Hsp90ab1-ps23 Lyve1 Onecut1 Dph5 Riox1 Chrna1 Paxbp1 Nt5e Dhx36 Lrfn1 Prkaa1 LOC102549726 LOC102554078 Ptrh2 Cd320 Zfp593 Agmat Idnk Pes1 Jund Nup98 Osbpl3 Myl12b U2af1 LOC100909684
Arrdc2 Cab39 Xpot Kdm5a Pam16 Rabep1 Cenpv P2rx4 Jam2 Ttpal Rbm17 Znhit6 Mvd Dhcr7 Il1a Fam98b-ps1 Gabrd Hcfc2 Rabggtb Fkrp Ccnl2 Paqr7 Tsc22d1 Traf4 Hyal3
Ap1s3 Acss2 Immp1l Rbm38 Aldoa Ssr3 Hnrnpf Eif1a C17h5orf24 Sf3b5 Gdf15 Klkb1 P2rx3 Rrp1 C10h17orf67 Zfas1 Rimbp2 Xpo6 Kif21a Mrps14 Rcan1 Rnf141 Epha3 Iars1 Tnpo1
Ola1 Ddx1 Mrps34 Ets2 Cpsf2 Adss1 Eif4e2 Cdkn3 Selenow Akap12 HMGB1-PS7 Grm8 Cyp2b21 Orc4 Exosc5 Mgat4b Cacybp Piezo2 Cstf3 Trim32 Atf4 LOC100363236 Psd3 Rapgef1 Ppp1r2
Mbd3l1 Wsb1 Ngdn Krtap13-2l1 Eif4ebp1 Eif3b Acer3 Acmsd Grtp1 Ccng1 Zmynd19 Hao2 Prmt5 Trmt6 Llph Smarcc1 Txndc17 Bbox1 Mnat1 Shank1 C18h5orf63 Chd1 Serbp1 Tma16 Cflar
Serpina3m Casp2 Rab5a Ctps1 Camk1g Nop9 Flcn Ucp3 Nck2 P2ry1 S100g Trmt61a Ctr9 Cdk2ap1 Preb ZMIZ1OS1 MFAP1B Ppp1r12a Nradd Dact2 Aimp1-ps3 Polr1d Prelid3b Rorb Rac1
Nos1ap Rnps1 Timm9 Dnajb1 Afg2a Gnb3 Pus1 Ppm1g Asf1a Emc6 Pla2g2a Wdr3 Fkbp4 Nxt1 Sptan1 Igfbp1 Rpl23a Kti12 Ppan Sec14l2 Klf6 Rassf6 Tgoln2 Ctbp1 Tkt
Pgrmc2 Las1l Fam13b Serpinb12 Mphosph10 Sfpq Cct7 Smoc1 Ankrd49 Akirin2 Dync1li2 Adam3 Rnf144b Sox10 Fez2 Akap11 Nifk Pmm1 Ube2n Fam107b RPS3A1 Ppp1r36 Sgpl1 Smarca4 Ankrd63
Otud4 Fpgs Bola3 Rab33b Scpep1 Ppp3r1 Nop56 Obp3 Bmf Thrsp Aff4 Smim29 Insig2 Mlc1 Snrpa1 Rit2 Eef1d Tsc22d2 Xpo4 Kcnh1 Ccdc137 Rarb Cdh11 Zcchc10 Jagn1
St6galnac4 Rnf6 Med21 Aifm2 Lect2 Ppil3 Dhx9 Nudt21 Ipo5 Csrp2 Pus3 Trib3 Sdc1 Cdc42se1 Rasa3 Gtf3c4 Osbpl5 Hnrnpd Arl6ip5 Htatip2 Nars1 Gys2 Nup35 Fads1 Orm1
Dars1 Abcg8 Akap13 Slc16a6 Cinp Srpk1 Ppp2r2d Pfdn2 Heatr1 Fam3c Prex1 Lmcd1 Lmo7 Cdh13 Rrp15 Rhbdd1 Srsf11 Nek6 Nr2c2ap Fdx2 Slco1a4 Arsg Fam135a Vrk1 Exosc1
Ipo13 Ptprf Nufip1 Slc43a1 Cfap77 Nfe2 Ibtk Lpcat3 Gjb2 Cnot11 Vegfa Pemt Pawr C15h14orf119 Gars1 Isyna1 C1h9orf40 LOC102551251 Dock7 Map2k6 Poglut1 Stk11 Sv2b Smg5 Ppil4
Rpl7l1 Cavin3 Slc12a4 Pde4dip Prpf3 Pak3 Ppid Pim3 Nectin2 Usp3 Eprs1 Ubr7 Znhit3 Rcbtb2 Lgalsl Cct2 Mat2a Wnt2 E2f4 LOC100909729 Tmem86a Ufl1 Alyref Nmnat1 Kat2a
Prep Hdip1 Nphp1 Zcchc12 Nsun2 Tat Rfxap Sars1 Entpd5 Tomm70 Ciao1 Ube2v2 Fam53a Sestd1 Slc19a2 Prss37 Zbtb2 Lmo4 Mis18a Top1 Tiparp LOC102553465 Ppm1k Etfrf1 R3hcc1
Kcna2 Ablim3 Tnfaip8l1 Pabir1 Twf1 L3hypdh Eif2s1 Bri3 Rangrf Ankrd24 Gldc Got1 Igfbp2 Hdac1 Galnt1 Naa20 Tcp1 RGD1562890 Tex10 Rps11 Gin1 Ptk7 Trpv1 Osbpl9 Ube2ql1
B3gnt2 Urad Cited4 Lyar PGAME1 Bscl2 Sema6c Myo1c Mtmr2 Dtl Jam3 Ccnh Mrto4 Ddx5 Paip2 Klhl12 Timcc Ceacam1 Chac1 Myrf Atxn1l Idi1 Scly

Set: 9hr ethinylestradiol
